Gene set: Gemfibrozil-100 mg/kg in Corn Oil-Rat-Kidney-0.25d
Species: Rattus norvegicus
Database: Enrichr library DrugMatrix
Set type: genes differentially expressed in rat or human cells and tissues after a compound
Resource: https://ntp.niehs.nih.gov/drugmatrix/

Up-regulated or higher (305):
Abca2, Abcc4, Abhd14b, Acaa1b, Acaa2, Acad8, Acadm, Acadvl, Acox1, Acsl4, Acsm2, Adora3, Adtrp, Agrn, Agxt2, Akr1b1, Akr7a3, Alb, Aldh16a1, Ankrd46, Ap2m1, Apoc1, Apoe, Arl8a, Atp5mc2,
Atp5mc3, Atp5pb, Atp6ap2, Atp6v0b, Atp6v1c1, Avpr2, Banf1, Bhlhe41, Bles03, Bri3, Btbd1, Bzw1, C13h1orf115, C1qbp, Canx, Capn15, Cd63, Cdc42, Cept1, Ces1c, Chmp6, Chst10, Ciapin1, Cideb, Clcn1,
Clns1a, Clp1, Cnpy3, Col4a5, Copa, Cops4, Cops9, Cotl1, Cpq, Cpt1a, Ctbp1, Cxxc5, Cyb5a, Cyp4a8, Dao, Dapk1, Ddc, Ddi2, Ddx6, Decr1, Degs1, Dhrs1, Dhrs11, Dio1, Dlat,
Dpm2, Dpp7, Dpys, Dram2, Dsp, Dusp7, Ehhadh, Eif2b4, Eif4g2, Eln, Epcam, Ephx1, Faap24, Fam98a, Farsb, Fbxw11, Fcf1, Fcgrt, Fkbp1a, Fmo1, Fn3k, Folr1, Foxa3, Fundc1, Furin,
G0s2, G6pc1, Gal, Gars1, Gc, Gda, Gjb1, Gldc, Glmp, Glod5, Glyatl2, Golga7, Gpx3, Grpel1, Gsta2, Gstm1, Gstp1, Gstt3, H1f0, Hadh, Hadhb, Hand1, Hipk1, Hmga2, Hoga1,
Hp, Hrg, Ibsp, Id3, Idh3g, Igfbp5, Igsf11, Immt, Inhbe, Itpa, Ivns1abp, Jade1, Kcna2, Klc4, Pnp, Kmt2b, Kmt5c, Kynu, Lamtor1, Lamtor2, Laptm4b, Larp7, Ldha, Ldhal1, Lrp2,
Ltbp4, Lypla2, Macroh2a1, Maf, Manba, Med1, Med25, Mgat3, Mmp2, Mpst, Mrfap1, Mrpl17, Mrps12, Mrps7, Msl2, Mtarc2, Myh9, Nat8f3, Ndufb11, Nedd4, Nedd8, Nfib, Nherf1, Nipsnap1, Nlgn2,
Nlrp6, Nme3, Npc2, Npm1, Nptxr, Nqo1, Nr1h4, Numa1, Numb, Nupr1, Osbpl9, Pabir1, Pacsin2, Papss1, Parl, Pbld1, Pcmtd2, Pecr, Pgam1, Phb2, Plat, Plpbp, Plpp3, Pnpla2, Pole4,
Polr2g, Popdc2, Ppif, Ppp1cc, Ppp2r1b, Prcc, Prdx2, Prodh2, Prps1, Psma1, Psma4, Psma6, Psmd11, Psme1, Psmg1, Psph, Ptcd3, Ptpro, Pttg1ip, Pyroxd2, Rab11a, Rack1, Rbpms2, Rere, RGD1561181,
RGD1564906, Rheb, Rnf5, Rpl6, Rps19, Rps20, Rraga, RT1-Da, Rufy3, S100a1, S100a16, S100a4, Sc5d, Scn4a, Sctr, Sec11a, Sec22b, Sec31a, Selenop, Sert1, Sf3b2, Slc12a2, Slc17a5, Slc22a12, Slc22a5,
Slc25a20, Slc25a3, Slc25a33, Slc27a2, Slc31a2, Slc3a1, Slc3a2, Slc6a18, Slc7a7, Slco4a1, Smad5, Smagp, Smpd1, Snrpel1, Snx3, Src, Srsf5, Ssna1, Stradb, Stt3b, Sub1, Dst, Tacr1, Tcp1, Thada,
Thap3, Tjp1, Tle5, Tmed10, Tmed9, Tmem14c, Tmem50a, Tmem50b, Tmt1a, Tns1, Tpm2, Tpm4, Tpp1, Triobp, Tsc22d4, Ttc13, Tuba1b, Txn1, Txnip, Ube2z, Ugdh, Unc50, Usp5, Vnn1, Vps29,
Wbp2, Xpo1, Xylb, Ywhah, Zfx

Down-regulated or lower (295):
Aadat, Abcb10, Abhd14a, Abhd8, Abi1, Acadl, Acat1, Acss2, Acy1, Acyp1, Adhfe1, Auh, Agtrap, Aifm1, Akr1a1, Alas2, Aldh6a1, Amfr, Anapc11, Apcs, Arl6ip5, Arl8b, As3mt, Asic3, Aspa,
Atp1b1, Atp5f1a, Atp5f1c, Atp5f1d, Atp5mc1, Atp5mf, Atp5po, Atp6v0e2, Atp6v1f, Atp6v1h, Bckdhb, Bex3, Bkgd, Bnip3l, Brk1, C10h5orf15, C1galt1c1, Calb1, Calml4, Ccn2, Cct2, Cd74, Cdo1, Cfap20, Chchd3,
Chchd4, Chd1l, Chpt1, Ciao2a, Cisd1, Clta, Cltrn, Cnn3, Cnot8, Comt, Cops2, Cox7b, Crat, Crb3, Cryz, Cstb, Ctsl, Cxcl12, Cycs, Cyp2e1, Dcxr, Defb1, Dpp4, Dstn, Dus1l,
Eci3, Eef1b2, Egf, Eif2s1, Eif2s2, Eif3g, Eif5, Enpep, Etfb, Ethe1, Fahd2a, Fam111a, Fam120a, Fbl, Fbp1, Fbxw5, Fmo3, Fxyd2, Fyttd1, G3bp2, Gabarap, Galm, Gamt, Gatm, Gbe1,
Gclm, Ggh, Glb1, Glul, Gucy1b2, Hao2, Hdip1, HIAT1, Hmgb1, Hpgd, Hsd17b10, Hspe1, Iah1, Id2, Ino80c, Ipmk, Irak1, Itm2c, Jagn1, Khk, Kiaa1191, Kifc1, Lactb2, Lamp2, Ldhb,
Ldhd, LOC103690178, LOC302085, LOC690109, Lypla1, Lyplal1, Lyz2, Mgat4b, Mgmt, Mgst1, Mif, Mlycd, Mpc1, Mpp1, Mrpl16, Mrpl32, Mrpl41, Mrpl53, Mrps23, Mrps35, Mrps5, Msrb1, Mtx2, Mxd4, Nap1l4,
Ncbp1, Ndfip1, Ndrg1, Ndufa3, Ndufa5, Ndufb5, Ndufb7, Ndufb8, Ndufs2, Ndufs6, Ndufv2, Ninj1, Nit1, Nit2, Nme2, Nr1h3, Nrep, Nudt4, Odc1, Ola1, Osgin1, Pacc1, Pah, Park7, Pcbp1,
Pccb, Pck1, Pdcd2, Pdcd6, Pdcd6ip, Perp, Pfdn5, Pgap6, Pgcka1, Plac8, Pon2, Ppcs, Ppp2cb, Prph, Prxl2b, Psat1, Psma5, Psmb3, Psmb4, Psmb7, Psmd12, Psme4, PTHR1, Pts, Pxmp2,
Rab17, Rab29, Ran, Rap1gap, Rbbp7, Rbm8a, Ren, Rfk, Rhcg, Rida, Rnasek, Rnf130, Rpl12, Rpl29, Rpl32, Rpl35a, Rps10, Rps11, Rps17, Rps6, Rps8, Rpsa, Rsrc2, Rtl8a, Samm50,
Sarnp, Sccpdh, Scoc, Sdhb, Sdhd, Selenof, Selenoh, Septin2, Serbp1, Serpini2, Sertad1, Shmt2, Slc22a2, Slc38a2, Slc4a4, Slc7a12, Slco1a1, Snrpb, Snx2, Snx5, Sod1, Son, Sorbs1, Spag9, Sparc,
Spp1, Spp2, Sptbn1, Stmn1, Sult1a1, Sult1c2a, Supt16h, Sypl1, Tagln2, Tbca, Tceal8, Tff3, Tgoln2, Timm10, Tln2, Tm9sf2, Tmem11, Tmem126a, Tmem150a, Tmem183a, Tmem223, Tmem252, Tollip, Tomm20, Tprkb,
Tsc22d1, Txndc12, Ubl3, UGT1A6, Umod, Uqcrc2, Uqcrh, Vamp4, Vegfa, Vmp1, Washc3, Wdfy1, Wdr1, Wsb2, Yars1, Ybx1, Ybx3, Zc3h15-ps3, Zfand6, Zfp36l1
